# CPC006 CORL23 6H-tl hras26 brd-k01877528-10.0

Organism: Homo sapiens
Source: Enrichr library LINCS L1000 Chem Pert
Set type: genes differentially expressed after treatment with a drug or compound
Resource: https://clue.io/

Up-regulated or higher (82):
- AASS (aminoadipate-semialdehyde synthase)
- ABHD2 (abhydrolase domain containing 2, acylglycerol lipase)
- ADAP1 (ArfGAP with dual PH domains 1)
- ADH5 (alcohol dehydrogenase 5 (class III), chi polypeptide)
- AHNAK (AHNAK nucleoprotein)
- APBA1 (amyloid beta precursor protein binding family A member 1)
- AQP1 (aquaporin 1 (Colton blood group))
- ARF6 (ARF GTPase 6)
- ARHGAP22 (Rho GTPase activating protein 22)
- ARHGAP28 (Rho GTPase activating protein 28)
- ARHGAP33 (Rho GTPase activating protein 33)
- ARHGAP35 (Rho GTPase activating protein 35)
- ARID1A (AT-rich interaction domain 1A)
- BATF (basic leucine zipper ATF-like transcription factor)
- BCLAF1 (BCL2 associated transcription factor 1)
- CCDC25 (coiled-coil domain containing 25)
- CCNF (cyclin F)
- CD44 (CD44 molecule (IN blood group))
- CDK5 (cyclin dependent kinase 5)
- CDK5R1 (cyclin dependent kinase 5 regulatory subunit 1)
- CDKN2D (cyclin dependent kinase inhibitor 2D)
- CDV3 (CDV3 homolog)
- CHD8 (chromodomain helicase DNA binding protein 8)
- CNMD (chondromodulin)
- CTRB2 (chymotrypsinogen B2)
- DERA (deoxyribose-phosphate aldolase)
- DGCR11 (DiGeorge syndrome critical region gene 11)
- DICER1 (dicer 1, ribonuclease III)
- DNAJC16 (DnaJ heat shock protein family (Hsp40) member C16)
- DPY19L1 (dpy-19 like C-mannosyltransferase 1)
- DRD1 (dopamine receptor D1)
- DSG2 (desmoglein 2)
- DYRK2 (dual specificity tyrosine phosphorylation regulated kinase 2)
- EDA (ectodysplasin A)
- EHD1 (EH domain containing 1)
- EN1 (engrailed homeobox 1)
- FAH (fumarylacetoacetate hydrolase)
- FAIM (Fas apoptotic inhibitory molecule)
- FOXG1 (forkhead box G1)
- GGA1 (golgi associated, gamma adaptin ear containing, ARF binding protein 1)
- GSK3A (glycogen synthase kinase 3 alpha)
- GTPBP1 (GTP binding protein 1)
- GTSE1 (G2 and S-phase expressed 1)
- GYS1 (glycogen synthase 1)
- HERC6 (HECT and RLD domain containing E3 ubiquitin protein ligase family member 6)
- HNF4G (hepatocyte nuclear factor 4 gamma)
- HOMER2 (homer scaffold protein 2)
- HSP90B1 (heat shock protein 90 beta family member 1)
- HSPH1 (heat shock protein family H (Hsp110) member 1)
- IGFBP1 (insulin like growth factor binding protein 1)
- IGHM (immunoglobulin heavy constant mu)
- IL27RA (interleukin 27 receptor subunit alpha)
- KNL1 (kinetochore scaffold 1)
- LAP3 (leucine aminopeptidase 3)
- MBOAT7 (membrane bound acylglycerophosphatidylinositol O-acyltransferase MBOAT7)
- MELK (maternal embryonic leucine zipper kinase)
- MFNG (MFNG O-fucosylpeptide 3-beta-N-acetylglucosaminyltransferase)
- NPEPL1 (aminopeptidase like 1)
- NPTN (neuroplastin)
- NPTX1 (neuronal pentraxin 1)
- NRG1 (neuregulin 1)
- OXA1L (OXA1L mitochondrial inner membrane insertase)
- PKLR (pyruvate kinase L/R)
- PLS1 (plastin 1)
- PPAN (peter pan homolog)
- PPP2R3C (protein phosphatase 2 regulatory subunit B''gamma)
- PTK2B (protein tyrosine kinase 2 beta)
- PTPN22 (protein tyrosine phosphatase non-receptor type 22)
- PTPRJ (protein tyrosine phosphatase receptor type J)
- RAD50 (RAD50 double strand break repair protein)
- RECK (reversion inducing cysteine rich protein with kazal motifs)
- RHO (rhodopsin)
- RNGTT (RNA guanylyltransferase and 5'-phosphatase)
- RREB1 (ras responsive element binding protein 1)
- SLC5A6 (solute carrier family 5 member 6)
- SMYD3 (SET and MYND domain containing 3)
- SOX11 (SRY-box transcription factor 11)
- ST6GALNAC2 (ST6 N-acetylgalactosaminide alpha-2,6-sialyltransferase 2)
- TFPI (tissue factor pathway inhibitor)
- UBQLN2 (ubiquilin 2)
- UTP14A (UTP14A small subunit processome component)
- ZNF586 (zinc finger protein 586)

Down-regulated or lower (53):
- AHCYL2 (adenosylhomocysteinase like 2)
- ANK1 (ankyrin 1)
- ANXA7 (annexin A7)
- APOOL (apolipoprotein O like)
- ARHGAP26 (Rho GTPase activating protein 26)
- ARID5B (AT-rich interaction domain 5B)
- ASS1 (argininosuccinate synthase 1)
- ATF5 (activating transcription factor 5)
- ATP6V1D (ATPase H+ transporting V1 subunit D)
- BEX4 (brain expressed X-linked 4)
- BICD2 (BICD cargo adaptor 2)
- BMP3 (bone morphogenetic protein 3)
- C3 (complement C3)
- CA4 (carbonic anhydrase 4)
- CAD (carbamoyl-phosphate synthetase 2, aspartate transcarbamylase, and dihydroorotase)
- CD80 (CD80 molecule)
- COPZ1 (coat protein complex I subunit zeta 1)
- COX7A2L (cytochrome c oxidase subunit 7A2 like)
- CPNE6 (copine 6)
- CPOX (coproporphyrinogen oxidase)
- DBP (D-box binding PAR bZIP transcription factor)
- DUSP6 (dual specificity phosphatase 6)
- EGFR (epidermal growth factor receptor)
- FSD1 (fibronectin type III and SPRY domain containing 1)
- FTSJ1 (FtsJ RNA 2'-O-methyltransferase 1)
- GNPAT (glyceronephosphate O-acyltransferase)
- HFE (homeostatic iron regulator)
- IGF2BP2 (insulin like growth factor 2 mRNA binding protein 2)
- INO80B (INO80 complex subunit B)
- ISL1 (ISL LIM homeobox 1)
- KAZN (kazrin, periplakin interacting protein)
- KCND3 (potassium voltage-gated channel subfamily D member 3)
- KCNK15 (potassium two pore domain channel subfamily K member 15)
- KXD1 (KxDL motif containing 1)
- LPGAT1 (lysophosphatidylglycerol acyltransferase 1)
- LRRC15 (leucine rich repeat containing 15)
- MDN1 (midasin AAA ATPase 1)
- MVB12B (multivesicular body subunit 12B)
- NRF1 (nuclear respiratory factor 1)
- OR7A5 (olfactory receptor family 7 subfamily A member 5)
- PDE4DIP (phosphodiesterase 4D interacting protein)
- PGGT1B (protein geranylgeranyltransferase type I subunit beta)
- PSMD10 (proteasome 26S subunit, non-ATPase 10)
- RAB11FIP2 (RAB11 family interacting protein 2)
- RFC2 (replication factor C subunit 2)
- RUVBL1 (RuvB like AAA ATPase 1)
- SASH3 (SAM and SH3 domain containing 3)
- SEC23A (SEC23 homolog A, COPII component)
- SLC19A4P (solute carrier family 19 member 4, pseudogene)
- SLC35A1 (solute carrier family 35 member A1)
- SLF2 (SMC5/6 complex localization factor 2)
- TMCO1 (transmembrane and coiled-coil domains 1)
- TNPO2 (transportin 2)
